Compound: fluticasone
Species: Homo sapiens
Database: DSigDB
Evidence: expression signature from Connectivity Map microarrays

Down in HL60 cells (4):
- IL1B (interleukin 1 beta)
- CYP1B1 (cytochrome P450 family 1 subfamily B member 1)
- ENPP2 (ectonucleotide pyrophosphatase/phosphodiesterase 2)
- CCL2 (C-C motif chemokine ligand 2)

Up in HL60 cells (61):
- ACSL1 (acyl-CoA synthetase long chain family member 1)
- ADORA3 (adenosine A3 receptor)
- AREG (amphiregulin)
- BIN1 (bridging integrator 1)
- CCL20 (C-C motif chemokine ligand 20)
- CCL4 (C-C motif chemokine ligand 4)
- CCNA1 (cyclin A1)
- CEBPD (CCAAT enhancer binding protein delta)
- CPD (carboxypeptidase D)
- CPM (carboxypeptidase M)
- CXCR4 (C-X-C motif chemokine receptor 4)
- DUSP1 (dual specificity phosphatase 1)
- DUSP4 (dual specificity phosphatase 4)
- F3 (coagulation factor III, tissue factor)
- FAM13A (family with sequence similarity 13 member A)
- FGR (FGR proto-oncogene, Src family tyrosine kinase)
- FKBP5 (FKBP prolyl isomerase 5)
- FLT3 (fms related receptor tyrosine kinase 3)
- FPR1 (formyl peptide receptor 1)
- IL1R2 (interleukin 1 receptor type 2)
- IL24 (interleukin 24)
- ISG20 (interferon stimulated exonuclease gene 20)
- KANK1 (KN motif and ankyrin repeat domains 1)
- KLF13 (KLF transcription factor 13)
- KLF9 (KLF transcription factor 9)
- LINC00273 (long independently transcribed non-coding RNA 273)
- MMP19 (matrix metallopeptidase 19)
- MT1E (metallothionein 1E)
- MT1F (metallothionein 1F)
- MT1G (metallothionein 1G)
- MT1H (metallothionein 1H)
- MT1HL1 (metallothionein 1H like 1)
- MT1P3 (metallothionein 1 pseudogene 3)
- MT1X (metallothionein 1X)
- MT2A (metallothionein 2A)
- NCF1 (neutrophil cytosolic factor 1)
- NCF1B (neutrophil cytosolic factor 1B (pseudogene))
- NCF1C (neutrophil cytosolic factor 1C (pseudogene))
- NFKBIA (NFKB inhibitor alpha)
- OLAH (oleoyl-ACP hydrolase)
- PER1 (period circadian regulator 1)
- PHC2 (polyhomeotic homolog 2)
- PRKAR2B (protein kinase cAMP-dependent type II regulatory subunit beta)
- RCAN1 (regulator of calcineurin 1)
- RHOB (ras homolog family member B)
- RHOH (ras homolog family member H)
- SAMSN1 (SAM domain, SH3 domain and nuclear localization signals 1)
- SDC2 (syndecan 2)
- SECISBP2L (SECIS binding protein 2 like)
- SERPINE1 (serpin family E member 1)
- SLAMF1 (signaling lymphocytic activation molecule family member 1)
- SSBP2 (single stranded DNA binding protein 2)
- THBS1 (thrombospondin 1)
- TMEM39A (transmembrane protein 39A)
- TMOD1 (tropomodulin 1)
- TMT1A (thiol methyltransferase 1A)
- TPST1 (tyrosylprotein sulfotransferase 1)
- TSC22D3 (TSC22 domain family member 3)
- UPP1 (uridine phosphorylase 1)
- VNN1 (vanin 1)
- ZBTB16 (zinc finger and BTB domain containing 16)

Up in MCF7 cells (1):
- MAFB (MAF bZIP transcription factor B)

Down in PC3 cells (4):
CYP1B1, IL1B, PTHLH, PLAU

Up in PC3 cells (15):
MT1HL1, MT1H, SNAI2, PLAT, PER1, NAV2, KRT6A, NNMT, SCNN1A, IRS2, EFNB2, MT1X, DUSP1, MT1F, MT1P3
